BRD-K49328571_dasatinib_HA1E_24_h_1.11_um
Homo sapiens, Harmonizome dataset LINCS L1000 CMAP Signatures of Differentially Expressed Genes for Small Molecules

Set type: small molecule perturbation
Association: gene-small molecule associations by differential expression of gene following small molecule perturbation
Measurement: gene expression by L1000 assay

Increased expression (279):
HLA-DQA1, LITAF, VAMP1, KLHL21, RSAD2, GPC3, TCFL5, ECH1, MBP, CD36, COL21A1, MTUS1, CFI, LAMP3, HMGB3, CEBPD, SMAD3, FBLN1, ADGRG2, PRKAR2B, CYB561, HPGD, STOM, OASL, TMEM47,
ISG15, PRDX2, USP18, TXNIP, MAOB, BDH2, NBEA, CD302, P4HTM, N4BP2L1, ST3GAL5, TGFBR3, TRIM14, PLAAT4, CYP1B1, UBQLN2, BEX3, TBC1D31, PSD3, CDKN1A, AQP3, CP, PLEKHA5, SKAP2, MTSS1,
KRT19, CCR2, A2M, PNMA2, YBX3, TOB1, SPINK1, DPP4, TSC22D1, DTX4, GLRX, RFC5, LMO3, WSB1, CPS1, LMO4, SFN, SNAP25, PCP4, APLP1, THEMIS2, EPB41L1, CFB, AGR2, ADD3,
PDE1A, GRAMD1C, ALDH3A2, COBLL1, DDX60, IFI6, CTSK, HOXA5, EPHX1, PDCD4, BEX4, ENO2, PRNP, IFI27, IFI44L, RNF128, DHRS3, CHI3L1, APOL3, PERP, NFIB, SCGB1D2, MBOAT7, HOXB2, CD44,
PFKM, PEG3, NPY1R, CD9, HERC6, DDIT4, CAT, HLTF, AREG, HOXB7, FGFR2, MAP3K5, TNFSF10, PCLO, BCL6, AKR1C1, CHEK2, LIMCH1, IFI44, RPS6KA5, SORBS2, CPM, MYO5C, SCNN1A, EIF2AK2,
GBP2, NTRK2, COL4A6, MAFB, CXCL6, C1RL, SPTSSA, GDF15, ETFB, SFRP4, HLA-DQB1, AKR7A2, SEL1L3, PPL, EIF2S3, PTGDS, NELL2, IFIT2, CAST, C2CD5, AKR1C3, SAT1, EMP2, GALNT12, TBC1D8,
TESC, PSIP1, PTCH1, DUSP6, ATP9A, ID1, SCGB2A1, LAPTM4B, VWA5A, COL3A1, AHR, ISYNA1, CRELD2, CAMKK2, CA11, ID2, 1060P11.3, CEBPB, NFASC, AKR1C2, BTN3A2, ROBO1, ETV5, BAD, PTP4A1,
ECHDC2, GOLGA8A, BTG2, CYP4B1, XPO7, H4C3, MEGF9, DUOX2, GPX2, HOXB6, NEBL, CTBP2, GOLGA8B, PCSK1N, TFPI2, CBX7, NR2F1, PNMA8A, CDK5RAP3, MAOA, CCNA1, IFIT3, SALL2, NR4A2, ST6GALNAC2,
ETV1, LETMD1, TOX3, S100A8, RGS2, DHFR, SULT1A1, SOD2, OLFM1, MMP7, NID2, GULP1, MAN1C1, BCL11A, SYNM, IFIH1, COL4A5, GSAP, WFDC1, DPYD, GNB5, SEZ6L2, BPHL, ERGIC2, PAN2,
BST2, LIG1, SCPEP1, TRIM2, NUP210, PLK1, CNPY3, CAMK2N1, GALC, RTN1, ASPN, STAT1, TCEAL9, ZNF331, TUSC3, NR3C1, SRSF7, RSRP1, PSMB8, C14orf132, PBX1, MOXD1, C1R, FCGBP, LY6E,
IFIT1, MPDZ, MAP7, SNX1, CXADR, NT5E, SCG5, UBE2I, KIF20A, MX1, HMGN3, APOL1, GABRP, RHOBTB3, PAMR1, DNAJC12, KIAA0753, OSR2, ALDH5A1, TCF7L2, SYNE2, CHGB, FCGRT, RNASET2, CALM3,
HNMT, SH3BP5, PEG10, TMT1A

Decreased expression (332):
C6orf62 YWHAE TAGLN2 HBB SLC4A1 HSPB8 LORICRIN NEK7 CHRDL1 ADM BHLHE40 SERPINE2 FLNB EIF4G1 COL6A1 PRSS23 MS4A1 DLX2 ENO1 SQLE COL9A3 ICAM1 INSIG1 COL4A1 CRIM1
SPRR1A THBS1 ORM1 SCGB2A2 RAB11FIP1 CHI3L2 JCHAIN PECAM1 CXCL12 IGKV1-5 GSPT1 HERPUD1 ASNS KRT14 FERMT2 XYLT1 RSU1 IGHM ITGB1BP1 FOXD1 LCN2 UGCG LIMA1 PALLD SC5D
ZYX NREP EIF1AX RAB32 CEACAM6 PLOD2 HSD11B2 FILIP1L MT1H KRT10 BOP1 ALDH1A3 IL1RAP STK26 IGKV4-1 MOK LDLR EFEMP1 LOX IGFBP3 CCT2 DHCR7 RIOK3 KLF7 TGFB2
PLAGL1 CYTL1 PITX1 SCD PLA2G2A HMGCR IDI1 CRYAB FSCN1 SLC75A1 RHOC TPM4 AUTS2 DSP CLDN8 SH3BP4 ANPEP OXSR1 HLA-DRB1 NUP98 ACOT9 MEF2C AMIGO2 HAPLN1 FASN
SHC1 MT1E STC2 JMJD6 COCH PHLDA1 STK17A PRKAG2 BPGM MAGEA3 CYP51A1 ENC1 PAICS TUFT1 PTGER3 PLIN2 HMGCS1 CDH2 LPAR1 CD59 SACS VOPP1 WNT5B CAV1 EPHA2
G0S2 MAP4K4 PHB1 IGFBP2 BGN SLC4A4 ITGA5 SPRR2B PGK1 ACLY EGF DSG1 PODXL PDGFC UGDH CFLAR MICALL1 COL1A1 TAF1D POSTN ENPP2 SOX9 DEFB1 WDR1 SLC35F2
RHOB SLC2A5 ACTR2 HLA-DRA IGHD CAV2 PYCR1 PMEPA1 PDZK1IP1 PEA15 IFRD2 PHLDA2 MFAP5 UCHL1 CDV3 LMCD1 MAGEA6 CD74 CCR7 EPHA3 RRAGD SMURF2 XBP1 KNG1 INHBA
TM4SF1 MGLL FOXO1 TPM1 PCOLCE2 CCN2 TIMP3 LTBP2 FOSL1 SLC16A1 KRT16 MICAL2 SLC7A5 VDAC1 FKBP14 MRPL12 NNMT TUBB4B ME1 PDZK1 DDX10 ELOVL1 EGLN3 TSPAN5 IER3
CD200 NCF2 NEDD9 F2RL1 SLC26A2 COL5A1 DUSP10 DACT1 TUBB3 MALL GADD45A MAGEA12 NRG1 AK4 CXCL1 RIOX2 TFRC ETS1 SERPINE1 SINHCAF IGKC SLC7A11 PRDX4 ARL4A IGLV3-19
DARS1 ADAM12 TNC PLAT MYB MSMB OXTR FDFT1 HMOX1 MSMO1 TRAF1 PTPRZ1 CEACAM5 MT1HL1 MARCKS SEMA3C PRSS3 CA12 EFNB2 ODC1 OLFML2B AZGP1 BBOX1 AKAP12 MT1G
UAP1 CSRP2 NAT1 MET SPARC INPP4B DKK1 EPHB2 CCL2 ITM2A KLK6 RNASE1 CLIC3 RGS4 PDLIM5 ZNF185 IGLJ3 LEF1 FLG ITGAV AXL BNIP3 LTF ACSL1 GADD45B
IL32 KRT1 RGS13 DOK5 TCN1 PDGFA PFKP CNN3 CX3CR1 TUBB2A SLC2A1 CDC42EP3 S100A2 FABP5 CDK6 CYTIP MT1X EDN1 HAS2 CHSY1 GGH HSP90AA1 STK10 NAV3 LBH
CDA FABP7 BZW2 PPP2R3C TNFRSF11B GRB10 GATA6 EIF5A POU2AF1 YTHDF1 TGFBI PLSCR3 SERPINB2 PTGER4 ELK3 ADRB2 CAVIN1 HOMER2 ARID5B GLIPR1 BCAT1 RCAN1 RRAS2 MMP10 VCAN
EIF5 DDX21 KRT6B LSS CEMIP RASA1 ELOVL2
